Organism: Homo sapiens
Source: Enrichr library Drug Perturbations from GEO
Set type: genes differentially expressed after treatment with a drug or compound
Resource: http://www.ncbi.nlm.nih.gov/geo/

Up-regulated or higher (299):
ACP1, ANXA2, ARCN1, ARPC5L, ATF3, ATF4, ATP1B3, ATP2A2, ATP6V1G1, ATRX, B2M, BARD1, BCAS2, BHLHE40, BMP2, BTF3, BTG2, BTG3, CALM2, CARS1, CASP3, CBFB, CCL20, CCN1, CCNB1IP1,
CCNC, CCNL1, CCT4, CCT8, CD83, CDC42SE1, CDC5L, CDKN1A, CELF1, CFL1, CIRBP, CLTC, CNBP, CNN3, COPS3, COX4I1, CSNK2B, CSRP2, CTPS1, CUL3, CUTA, CXCL8, CYCS, DDX21, DDX24,
DDX39B, DDX5, DEGS1, DEK, DIABLO, DKC1, DNTTIP2, DPM1, DUSP1, DUSP8, DYNLT1, DYRK1A, EFNA1, EFNB2, EGR1, EID1, EIF1, EIF1AX, EIF1B, EIF2AK1, EIF2S2, EIF2S3, EIF3E, EIF3F, EIF4A2,
EIF4G2, EIF5, EIF5A, ELOVL5, ENO1, ENSA, ERH, ETF1, FAM53C, FEN1, FOXO3, FUS, G3BP1, GADD45A, GADD45B, GARS1, GCH1, GLO1, GMNN, GMPS, GNAI3, GNG10, GNL2, GOLPH3, GOT2,
GPX4, GTF2B, H2AZ1, H3-3B, HINT1, HIVEP2, HLA-A, HLA-B, HLA-C, HMGB1, HMGCS1, HMGN2, HNRNPA1, HNRNPAB, HNRNPC, HNRNPDL, HPRT1, HSPA9, IDI1, IER2, IER3, IFNGR2, IMPA1, IMPDH2, IRAK1,
ITGAE, JUN, JUND, KCMF1, KLF10, KMT2A, LAMP1, LBR, LITAF, MAGED1, MAPK6, MAPRE1, MCAM, MCL1, MCM2, MCM3, MCM5, MEA1, MED13, MORF4L1, MSX1, MTHFD2, MXRA7, MYBL2, NAE1,
NDUFA9, NFIL3, NFKB1, NFKBIA, NGRN, NKRF, NOMO2, NONO, NOP53, NOP56, NPM1, NUP153, NUTF2, NXF1, ORC6, PABPC1, PABPC3, PARK7, PCNA, PEA15, PFDN5, PGK1, PITPNB, PNRC1, POLE3,
POLR1D, PPA1, PPM1A, PPP1CC, PPP1R15A, PPP2CA, PPP2R2A, PPP6C, PSMA1, PSMA5, PSMB1, PSMC1, PSMC2, PSMC5, PSMD11, PSMD12, PSMD14, PTX3, PUM1, PURA, RAB13, RAB5A, RAB5IF, RAB9A, RAC1,
RAE1, RAN, RANBP1, RARS1, RBBP8, RBM39, RBM4, RELA, RELB, RFC3, RHOB, RND3, RNF103, RPL15, RPL18AP3, RPL19, RPL23, RPL23A, RPL32, RPL36, RPL39, RPL41, RPL6, RPL9, RPP30,
RPS10, RPS15A, RPS16, RPS24, RPS28, RPS29, RPS3A, RPS5, RPS7, RPS8, RRM1, RSRC2, SAT1, SDC4, SDCBP, SET, SF3A1, SINHCAF, SKP1, SLC20A1, SLC25A3, SLC38A2, SLC6A8, SMARCE1, SNHG17,
SRP14, SRP19, SRPRA, SRPRB, SRRM1, SRSF2, SRSF5, SRSF6, SRSF9, STARD7, SUB1, SYNCRIP, TAPBP, TARS1, TBCA, TCEAL9, TENT4A, TFAP2C, TIMM17A, TMBIM6, TNFAIP1, TNFAIP3, TNFRSF12A, TNFRSF9, TOMM20,
TP53, TPR, TRA2B, TRMT11, TSG101, TYMS, U2AF1, UBB, UBE2D3, UPF3B, UQCRFS1, USP1, USP14, USP9X, VIM, YBX1, YTHDF2, YWHAE, YY1, ZFAND5, ZNF146, ZNF207, ZNF443, ZNF580

Down-regulated or lower (301):
ABCD3, ABLIM1, ACACA, ACLY, ACTB, ACTN1, AGPAT1, ALDOA, ANP32A, AP3S1, ARL2, ARL6IP5, ARPC5, ATN1, ATP1A1, ATP1B1, ATP5MC2, ATP5MC3, ATP5MF, ATP5MJ, ATP6AP2, ATP6V0E2, ATP6V1F, AURKA, BASP1,
BAX, BCAP31, BEX3, BIRC5, BSG, BTBD2, BUB1B, CALM3, CANX, CAPRIN1, CBX1, CCNA2, CCNB2, CD63, CDC20, CDC25B, CDK1, CDK16, CDK2, CDK5RAP3, CDKN2C, CENPA, CKB, CKS2, CLPTM1,
COPE, COX5B, COX7A2, COX7B, COX8A, CST3, CSTB, CTBP1, CTBP2, CTDSP2, CXADR, DBI, DCXR, DDB1, DHCR24, DNPH1, DSP, DSTN, DYNLL1, ECI2, EEF1A1, EEF2, EIF3CL, EIF4A1, EIF4B,
EIF4H, ELAVL1, FADS2, FAM50A, FAM8A1, FAU, FDFT1, FKBP4, FLNA, FLRT2, FOXC1, GABARAP, GALNT2, GAPDH, GAS1, GET1, GNAI2, GNB1, GNG5, GPS1, GSTP1, GTF2H5, GTF2IP1, H1-10, H2AC18,
H3P6, H4C3, HDGF, HEBP2, HEY1, HMGA1, HMGB3, HMMR, HNRNPA0, HNRNPF, HOXA10, HOXA5, HSD17B10, HSP90AA1, HSP90AB1, HSP90B1, HSPA8, HYOU1, IARS1, ID2, ID3, ID4, IFT27, IRS2, ITM2C,
JTB, KAT2A, KDELR1, KIF20A, KLC2, KPNA2, KPNB1, KRT8, LAGE3, LAPTM4B, LDHA, LDOC1, LMNB1, LMO4, LSM2, LSM4, LYPD1, MARCKS, MAZ, MDH2, MGST3, MIF, MRPL23, MT2A, MYL6B,
NCAM1, NDUFA2, NDUFA3, NDUFAB1, NDUFB1, NDUFB3, NDUFB4, NDUFS3, NDUFS5, NEFL, NIPSNAP1, NME1, NME1-NME2, NME4, NUCLEOLIN, OAZ1, P4HB, PACSIN2, PBX2, PCBP2, PCSK1N, PDAP1, PEBP1, PFN1, PICALM,
PIN4, PKM, PLK1, POLD1, POLR2E, POLR2F, POLR2G, PPIA, PPP1R11, PRC1, PRDX1, PRPSAP1, PSMA2, PSMC3, PTCH1, PTOV1, PTTG1, QARS, RAB1A, RAB5C, RABAC1, RACK1, RAD23A, RANGAP1, RHOA,
RING1, RNASEH2A, RPL11, RPL12, RPL13, RPL13A, RPL14, RPL18, RPL21, RPL22, RPL24, RPL27, RPL27A, RPL34, RPL35, RPL36AL, RPL37, RPL37A, RPL5, RPL7, RPL7A, RPLP2, RPRM, RPS12, RPS14,
RPS15, RPS18, RPS19, RPS21, RPS23, RPS26, RPS27, RPS27A, RPS27L, RPS3, RPS6, RPS9, RRM2, RXRB, SCAMP3, SDF2L1, SEC61B, SEPTIN2, SEPTIN9, SERP1, SESN1, SFPQ, SKAP2, SKIC2, SLC25A11,
SLC25A5, SLIT2, SNRPB2, SNRPD2, SNRPD3, SNRPG, SNU13, SOX3, SPARC, SQLE, SRI, SRP9, SSR4, TAGLN2, TBCB, TFAP2A, TIMM8B, TLE1, TMEM258, TMEM59, TMSB10, TOMM22, TOMM7, TOP2A, TPT1,
TPX2, TRAPPC2L, TRIM28, TROAP, TSEN34, TSPYL2, TTK, TUBB, UBA1, UBE2C, UBE2E1, UBE2I, UBE2S, UQCR10, UQCR11, UQCRH, USP22, VAT1, VCAN, VDAC3, VPS26A, VPS52, XIST, XPO1, XRCC6,
YWHAZ

Gene set: neocarzinostatin 5282473 human GSE1676 sample 3113
Study: GSE1676
